# oxedrine-6156

Organism: Homo sapiens
Source: Harmonizome dataset CMAP Signatures of Differentially Expressed Genes for Small Molecules
Set type: small molecule perturbation
Association: gene-small molecule associations by differential expression of gene following small molecule perturbation
Measurement: gene expression by microarray

Increased expression (99):
- AAGAB (alpha and gamma adaptin binding protein)
- ABCG4 (ATP binding cassette subfamily G member 4)
- ACTA2 (actin alpha 2, smooth muscle)
- ADCY2 (adenylate cyclase 2)
- AGAP2 (ArfGAP with GTPase domain, ankyrin repeat and PH domain 2)
- AK1 (adenylate kinase 1)
- AREG (amphiregulin)
- ARL2BP (ARF like GTPase 2 binding protein)
- ATP9B (ATPase phospholipid transporting 9B)
- AXL (AXL receptor tyrosine kinase)
- BAIAP2 (BAR/IMD domain containing adaptor protein 2)
- BIN1 (bridging integrator 1)
- BTBD18 (BTB domain containing 18)
- C19orf73 (chromosome 19 open reading frame 73)
- CACNB3 (calcium voltage-gated channel auxiliary subunit beta 3)
- CD40 (CD40 molecule)
- CDCP1 (CUB domain containing protein 1)
- CDKN1C (cyclin dependent kinase inhibitor 1C)
- CEMIP2 (cell migration inducing hyaluronidase 2)
- CHRNB2 (cholinergic receptor nicotinic beta 2 subunit)
- CILP (cartilage intermediate layer protein)
- CLTA (clathrin light chain A)
- COL11A2 (collagen type XI alpha 2 chain)
- COPE (coat protein complex I subunit epsilon)
- COX6A2 (cytochrome c oxidase subunit 6A2)
- CR1 (complement C3b/C4b receptor 1 (Knops blood group))
- CREM (cAMP responsive element modulator)
- CSN2 (casein beta)
- CXCL2 (C-X-C motif chemokine ligand 2)
- CXCL3 (C-X-C motif chemokine ligand 3)
- DCAF4 (DDB1 and CUL4 associated factor 4)
- DNAJA4 (DnaJ heat shock protein family (Hsp40) member A4)
- EFNA5 (ephrin A5)
- ERICH1 (glutamate rich 1)
- F2RL3 (F2R like thrombin or trypsin receptor 3)
- FBXO2 (F-box protein 2)
- FDXR (ferredoxin reductase)
- FSTL3 (follistatin like 3)
- GAS7 (growth arrest specific 7)
- GLI3 (GLI family zinc finger 3)
- GPC1 (glypican 1)
- HIF1AN (hypoxia inducible factor 1 subunit alpha inhibitor)
- HLCS (holocarboxylase synthetase)
- HTRA1 (HtrA serine peptidase 1)
- ID3 (inhibitor of DNA binding 3)
- IFI44 (interferon induced protein 44)
- IFI44L (interferon induced protein 44 like)
- IFIT1 (interferon induced protein with tetratricopeptide repeats 1)
- IFIT3 (interferon induced protein with tetratricopeptide repeats 3)
- IFIT5 (interferon induced protein with tetratricopeptide repeats 5)
- IL21R (interleukin 21 receptor)
- INPP4A (inositol polyphosphate-4-phosphatase type I A)
- IQSEC1 (IQ motif and Sec7 domain ArfGEF 1)
- ISG15 (ISG15 ubiquitin like modifier)
- ISG20 (interferon stimulated exonuclease gene 20)
- KCNK1 (potassium two pore domain channel subfamily K member 1)
- KIR3DS1 (killer cell immunoglobulin like receptor, three Ig domains and short cytoplasmic tail 1)
- KYNU (kynureninase)
- LINC00597 (long independently transcribed non-coding RNA 597)
- LMNA (lamin A/C)
- LPAR1 (lysophosphatidic acid receptor 1)
- LY6D (lymphocyte antigen 6 family member D)
- MAP7 (microtubule associated protein 7)
- MARCKS (myristoylated alanine rich protein kinase C substrate)
- MCM3AP (minichromosome maintenance complex component 3 associated protein)
- MFSD6 (major facilitator superfamily domain containing 6)
- MOB3B (MOB kinase activator 3B)
- MX1 (MX dynamin like GTPase 1)
- NDNF (neuron derived neurotrophic factor)
- NEBL (nebulette)
- NQO1 (NAD(P)H quinone dehydrogenase 1)
- NUDT18 (nudix hydrolase 18)
- OAS2 (2'-5'-oligoadenylate synthetase 2)
- PCSK1N (proprotein convertase subtilisin/kexin type 1 inhibitor)
- PDK4 (pyruvate dehydrogenase kinase 4)
- PGGHG (protein-glucosylgalactosylhydroxylysine glucosidase)
- PICK1 (protein interacting with PRKCA 1)
- PIR (pirin)
- PLXNC1 (plexin C1)
- PTCRA (pre T cell antigen receptor alpha)
- RAMP1 (receptor activity modifying protein 1)
- RASGRP2 (RAS guanyl releasing protein 2)
- REC8 (REC8 meiotic cohesin complex component)
- SIPA1L1 (signal induced proliferation associated 1 like 1)
- SLC48A1 (solute carrier family 48 member 1)
- SMURF1 (SMAD specific E3 ubiquitin protein ligase 1)
- SPRR1B (small proline rich protein 1B)
- SRCAP (Snf2 related CREBBP activator protein)
- SV2B (synaptic vesicle glycoprotein 2B)
- SYN3 (synapsin III)
- TCP10L3 (t-complex 10 like 3 (pseudogene))
- TFAP2C (transcription factor AP-2 gamma)
- THBS1 (thrombospondin 1)
- TM4SF5 (transmembrane 4 L six family member 5)
- TTC38 (tetratricopeptide repeat domain 38)
- VPS50 (VPS50 subunit of EARP/GARPII complex)
- ZMYND11 (zinc finger MYND-type containing 11)
- ZNF688 (zinc finger protein 688)
- ZNF93 (zinc finger protein 93)

Decreased expression (98):
ACAD10, ADRB2, ALPK1, APOBEC1, ARRB1, ATG10, BAHD1, BIRC3, BTBD8, CBR3, CD1C, CDHR2, CDR2L, CELSR2, CHRNA10, CLEC4E, COLQ, CYSLTR1, DHRS3, EEF2KMT, EEIG1, ELK4, ELSPBP1, ERN2, EYA3,
FGFBP1, GABRA4, GDPD3, GP6, GTF2IRD1, HEMK2, HERC3, HYAL2, IGFBP4, IRF2BP1, ITIH2, JHY, KAT2A, KDM8, KLF3, LNPEP, LRCH1, LRRK1, LYPLA2P1, LYRM9, LZTR1, MAK, MEFV, MVD, MYL5,
NDE1, NPFFR1, NR1D2, NT5DC3, OMG, OR1G1, OR7E156P, PDGFD, PHC1, POLL, POM121L2, PPM1H, PRKCZ, PRMT7, PWAR5, PYGB, RAB11FIP5, RSPH14, RWDD2A, SH2D4A, SIGIRR, SNX29P2, SPACA9, STEAP1, STX1A,
TEC, TEDC2, TEP1, TEX15, TMEM212, TRIM9, TRPV6, TSPAN13, TSPOAP1, UBQLN4, UNC119, UPB1, VCPIP1, VN1R1, WDR4, XYLT2, YY2, ZCWPW1, ZNF155, ZNF276, ZNF345, ZNF428, ZNF862
